Organism: Homo sapiens
Source: Harmonizome dataset LINCS L1000 CMAP Chemical Perturbation Consensus Signatures
Set type: small molecule perturbation
Association: gene-small molecule associations by differential expression of gene following small molecule perturbation
Measurement: gene expression by L1000 assay

Decreased expression (4):
TUBB6, SUV39H1, NFKBIB, MAP7

Set: carnosol
A diterpenoid that has formula C20H26O4. (Chemical Entities of Biological Interest Ontology, CHEBI_3429)
